Organism: Homo sapiens
Source: Harmonizome dataset LINCS L1000 CMAP Signatures of Differentially Expressed Genes for Small Molecules
Set type: small molecule perturbation
Association: gene-small molecule associations by differential expression of gene following small molecule perturbation
Measurement: gene expression by L1000 assay

Increased expression (164):
ZNF274, EGR1, ASNS, RGS2, DHRS2, DTNA, SPP1, BTG2, HSPB8, GADD45B, ATF3, SMIM7, DNAJB1, SLC7A11, PLEKHO1, MT1M, ZNF271P, BSDC1, LGALS8, RMC1, WARS1, DLGAP4, AKAP8L, ARIH1, MMP3,
USP3, PPP1R15A, DDIT3, WSB1, CEBPG, KLF4, CXCL8, JUN, EIF1, BEX4, ABHD4, WT1, RGCC, ASS1, 1060P11.3, SQSTM1, HBEGF, MMP1, JUNB, DYRK3, GEM, ZFP36L2, ORM1, DNAJB2, UFM1,
MAN2B1, MIR22HG, CYB5R1, DNAJB4, TMBIM1, NR4A1, BAG3, SAT1, UBXN7, SPINK1, DHDDS, BLVRB, SH3BGR, TESK1, CITED2, ODC1, HSPA6, IST1, HMOX1, NIBAN1, ALDH1A2, NFIL3, LARP6, GFPT1, DPP4,
ARID4B, PSME4, GABPB1, PMAIP1, HSPA13, STX4, IER2, NCF2, ATP2C1, HERPUD1, ZNF586, JUND, H2BC12, ZC3H15, STAM, GLA, LRP12, IGF2R, CHI3L1, CHAC1, CDKN1A, PTN, GTF2B, TSPYL5, TCEAL9,
S100A9, PEG3, BTG3, NPC1, ZNF432, DUSP1, FOSB, RRAGC, CA1, MLLT11, DNAJB9, COL4A5, TUFT1, SNCAIP, NR4A3, ZFAND5, SEC63, EIF2AK3, GABARAPL1, CHI3L2, SARS1, PIK3CA, BCAT1, S100A8, SOD2,
HSPH1, MAFF, CYLD, YPEL5, MEIS2, RHOB, HSPA9, ADGRG1, SRGN, ZFP36, TRIB3, SNAP23, CHORDC1, GADD45A, IFRD1, PEA15, ARMCX3, CTNS, PLA2G2A, GCH1, DENND1B, GAB2, NUPR1, UCHL1, VEGFA,
ALAS1, FOS, MAP1LC3B, CD55, MMP10, ELL2, OSER1, FTH1, RIOK3, SFRP4, COL9A2, AKAP17A, EMC3, H1-2

Decreased expression (324):
TGFA, HMGB2, PAFAH1B3, ALCAM, CHRDL1, AURKB, SLC25A15, NCAPG, SEPTIN9, NID1, TK1, KIF15, CDCA3, GTSE1, RMI1, ACP6, F12, HJURP, MARCKSL1, STOM, CPOX, LAMB1, KIF18B, NDC80, ZCCHC24,
RARRES1, JADE1, LAMA4, CDH19, TM4SF1, PLP1, TGFBR2, GTF2H5, BIRC5, CENPF, PGM1, ASF1B, GALE, SLC26A2, TSPAN13, SFRP1, GATM, DDB2, ACTN1, CTSC, MAGEA12, NEK2, CETN3, ABHD10, H2AZ1,
MCM3, ACTA2, PSPH, CBX3, LY6E, ARL6IP1, DCPS, FOXF1, MOK, NEIL3, DEPDC1, MCUB, LIG1, S100A4, IER3, RACGAP1, FXYD5, MIA, H2AX, MXRA7, PSMB9, DPYSL2, FOXM1, KIF4A, EHBP1,
ERBB3, CCNE2, PODXL, CCNG1, KIF2C, CEP55, PRDX2, FANCI, HLTF, PLK4, IFITM2, TRMT5, CYBA, MAGEA6, CKAP2, TUBB, IMPDH2, FZD7, APOD, NREP, RPS11, KIF20A, CCDC85B, FXYD3, ABHD2,
COL4A2, FAM216A, TACC3, TFAP2B, CCNF, PBK, IGF1R, MKI67, MAGEA5P, ELK3, CSGALNACT1, SHMT1, HLA-DRB1, ASH2L, E2F8, ZWINT, COL9A3, SRSF7, HEY2, CCND1, CDH2, MAD2L1, RNASEH2A, AKAP7, TCN1,
LGALS1, METRN, F2R, NME4, UBR7, KIF23, SYNM, HMGB1, RAMP1, NUCKS1, IFITM3, LMNB2, ASPM, TASOR, TMX4, LAGE3, MGP, NT5E, GAMT, ARPC1B, CENPA, SCCPDH, NR2F2, KIF11, SEPHS1,
UBE2C, SMAD3, SLC1A1, MCM6, CAV1, GNG11, HLA-DPB1, SEPTIN11, PTTG1, TMEM47, MAGEA3, DAG1, FEN1, APOBEC3B, RAD54B, GINS2, PLPP2, KRT18, HLA-DPA1, NCAPD2, HADH, TNS3, RRM2, PRKCZ, MCM4,
TFDP1, IGFBP7, PTCH1, PON2, TBC1D4, PLAT, DPYD, HMGA2, SMC4, GINS1, PLK1, NUSAP1, TUBG1, MTHFD1, PSRC1, SUCLG2, LYZ, CCNA2, DKK1, CYTL1, LMO2, PCNA, NME3, LSM6, SAP30,
SRPX, ERLIN1, S100B, PPP3CA, HMGB3, CENPU, IFITM1, COL4A1, CYFIP2, CD59, DKK3, WWTR1, ESPL1, ITGB5, NCAPH, PRC1, CDKN3, NBN, TPX2, LTBP3, UBE2S, PIMREG, TYMS, NCAPG2, TRIP13,
CALD1, DUSP4, NLGN4X, CRIP2, SLC16A3, PSCA, ADGRG6, SERPINE2, CCNB2, TMEM109, AASDHPPT, SPTBN1, SPC25, CDCA8, KIFC1, PPIC, MAF, HMGN3, PEBP1, PRR7, ICMT, TMPO, MELK, GAS7, EDNRB,
NNMT, SHCBP1, LAMC1, SORD, JADE2, H2AZ2, NUP210, SLC37A4, HMMR, AKR7A2, EBP, ALDH1A3, HMG20B, PRIM1, LMNB1, TRIOBP, HLA-DRA, LYPLA1, CDKN2C, SPARC, ACAT1, MCAM, DLGAP5, ATP5F1D, CARHSP1,
FBN1, KANK2, PRSS23, SORL1, AKAP12, COQ2, H4C3, ECI2, BTN3A2, CD74, ARHGDIB, MCM2, DHFR, ANXA6, VCAN, BUB1, STMN1, LGALS3BP, EPHA3, ATP6V0E2, FAM111A, TPM1, DCXR, AURKA, PCLAF,
RBPMS, DCT, MYH10, TMEM14A, B3GNT1, QDPR, VRK1, SCAND1, SPAG5, CDC25B, GPSM2, DUT, ETV1, LUM, IGFBP3, FSTL1, CNP, ADD3, FBXO5, TOP2A, CDK1, CEMIP2, ITGA6, USP1

Gene set: BRD-K61033289_15-Deoxy-?12,14-prostaglandin J2_A375_24.0_h_10.0_um
